Organism: Mus musculus
Source: Enrichr library RNA-Seq Disease Gene and Drug Signatures from GEO
Set type: genes differentially expressed between conditions of a GEO RNA-seq study
Resource: http://www.ncbi.nlm.nih.gov/geo/

Up-regulated or higher (499):
Creb5, Abca4, Abca5, Acad9, Acadvl, Acsl1, Acsl6, Actb, Add1, Adgrv1, Adipor1, Aff1, Aff4, Agpat3, Agtpbp1, Ahcyl1, Ahi1, Aipl1, Akap11, Akap5, Akap9, Aldoa, Ank2, Ankhd1, Ankrd12,
Ankrd17, Ankrd33b, Ap1b1, Apc, Arfgef1, Arhgap5, Arhgef12, Arl6ip1, Arrdc3, Ash1l, Atf4, Atf7ip, Atp11a, Atp11b, Atp1a3, Atp1b2, Atp2a2, Atp2b1, Atp5f1a, Atp5f1b, Atp6v1b2, Atp8a2, Atrx, Baz1b, Baz2b,
BC027072, Bcat1, Bclaf1, Birc6, Bmpr2, Bptf, Braf, Brd8, Brwd1, Btaf1, Btg2, Cacna1h, Cacna2d4, Calm2, Calr, Camk2d, Camsap1, Canx, Ccdc136, Ccdc186, Ccdc47, Cckbr, Ccng1, Ccnl1, Ccz1,
Cd46, Cdc50a, Cdhr1, Cep290, Cep350, Cers4, Chd2, Chd4, Chd7, Chd9, Chgb, Ckap5, Clasp1, Clcn3, Clk1, Clock, Clstn1, Cltb, Cltc, Clu, Cnga1, Cnot1, Cnot6, Cntn1, Cpt1a,
Crocc, Crx, Csde1, Csnk1a1, Ctnnb1, Ctsb, Cul3, Cul4a, Nopchap1, D5Ertd579e, Dcaf8, Dctn1, Ddb1, Ddx17, Ddx3x, Ddx3y, Ddx5, Ddx6, Dgkd, Dgke, Dicer1, Dmd, Dmtf1, Dmxl1, Dmxl2,
Dnajc13, Dnmt3a, Dpysl3, Dst, Dync1h1, Dync1li1, Dynll1, Eef1a1, Eef2, Egflam, Eif4g2, Eif4g3, Eif5, Elovl4, Eml1, Eml5, Enah, Epb41, Epb41l2, Etnk1, Ewsr1, Fam161a, Fem1b, Fgd4, Frmd4b,
Fryl, Fubp1, Fyco1, G3bp2, Gbf1, Gckr, Glo1, Glul, GM10040, GM10715, GM10717, GM10719, GM10721, Gm13722, Gm17131, Gm17132, Gm21244, Gm28437, Gm28661, Gm38356, Gm42669, Gm42785, Gm42927, Gm45038, Frmpd2,
GM9864, Gnat1, Gnb1, Gnb3, Gngt1, Gngt2, Golga4, Golgb1, Gramd1b, Grk1, Gucy2e, H3f3a, H3f3b, Hcn1, Hectd1, Heg1, Herc1, Herc2, Herc3, Hexd, Hif1a, Hipk3, Hmgcr, Hmgcs1, Hmgn1,
Hmgn2, Hnrnpa2b1, Hnrnpf, Hnrnph1, Hnrnpk, Hnrnpl, Hnrnpr, Hnrnpu, Hook3, Hp1bp3, Hsp90aa1, Hsp90ab1, Hsp90b1, Hspa4l, Hspa5, Hspa8, Huwe1, Icmt, Igf1r, Immt, Impdh1, Impg2, Itga4, Itsn2, Jam2,
Jarid2, Jmjd1c, Kcnb1, Kdm4c, Kdm5b, Kdm5d, Kif1b, Kif5b, Kmt2a, Kmt2c, Kmt2d, Kmt2e, Kmt5b, Kpna2, Krit1, Ktn1, Lamp1, Lars2, Ldha, Lifr, Limch1, Lman1, Lpgat1, Lrit1, Lrp2,
Lrrc17, Luc7l3, Macf1, Madd, Mak, Man2a2, Map1b, Map2, Mat2a, Matr3, Mbnl1, Mbnl2, Med13, Med23, Mef2a, Mga, Mib1, Mllt6, Mmachc, Morf4l1, Mpp4, Msi2, mt-Atp6, mt-Co1, mt-Co2,
mt-Co3, mt-Cytb, mt-Nd1, mt-Nd2, mt-Nd4, mt-Nd5, Mtdh, Mycbp2, Mylk, N4bp2l2, Nap1l1, Nbea, Nbr1, Ncam1, Ncor1, Ndrg3, Nedd4, Neurod1, Nipbl, Nisch, Nktr, Nlk, Noct, Ca2, Nr2e3,
Nr3c1, Nsd1, Nsf, Nucks1, Numa1, Oga, Ogt, Or51ab3, Osbpl8, Otud7b, Oxct1, Pafah1b1, Pak2, Pclo, Pcm1, Pcmtd2, Pdc, Pde6a, Pde6b, Pdzd2, Pea15a, Peg3, Pex5l, Phip, Pign,
Pik3ca, Pikfyve, Pitpnm1, Pkm, Pla2r1, Plcb4, Plec, Plekhb1, Plxna2, Pnisr, Podxl, Ppp1r12a, Ppp2r5a, Ppp3ca, Prnp, Prom1, Prpf8, Prph2, Prrc2c, Psg16, Pten, Ptprn, Purb, Pygm, Rab3gap1,
Ralgapa1, Ranbp2, Rasgrf2, Rb1cc1, Rbm25, Rbm39, Rbm5, Rbm6, Rbp3, Rc3h2, Rev3l, Rgs9, Rho, Rhot1, Riok3, Ro60, Rora, Rorb, Rp1, Rp1l1, Rpgrip1, Rsrc2, Rufy3, Sag, Saxo6,
Sbno1, Scarb1, Scd2, Selenot, Serbp1, Serinc1, Serinc3, Sesn3, Setd2, Setd5, Setd7, Sf3b1, Sfpq, Sgip1, Sh3glb1, Skil, Slc12a6, Slc16a6, Slc17a7, Slc1a2, Slc20a1, Slc24a1, Slc25a4, Slc26a2, Slc38a1,
Slc38a3, Slc38a6, Slc4a7, Slk, Smarca2, Smarca5, Smg1, Snap25, Snrnp200, Snrnp70, Son, Sptan1, Sptbn1, Srp54b, Srrm2, Srsf1, Srsf5, Ssb, Ssx2ip, St13, Stag2, Stard7, Stom, Strbp, Stx3,
Supt6, Sv2b, Syne2, Syp, Syt1, Taf1, Taok1, Tax1bp1, Tbc1d8, Tc2n, Tet2, Tet3, Thoc2, Tm9sf3, Tma7, Tmcc1, Tmem72, Tmx1, Tnks2, Tnpo1, Tnrc6a, Tnrc6b, Top2b, Tpd52, Tpr,
Trip11, Trip12, Trp53inp1, Trrap, Ttc14, Ttyh1, Tub, Tulp1, Ubb, Ubc, Ube2d3, Ube3a, Ubn2, Ubr3, Ubr4, Ubr5, Uhmk1, Unc13b, Unc80, Ush2a, Usp2, Usp33, Usp34, Usp47, Usp9x,
Vcp, Vezf1, Vldlr, Vps13b, Vps37a, Wapl, Wdfy3, Wdr1, Wdr17, Wnk1, Xpo1, Ybx1, Yme1l1, Ythdc1, Ywhaz, Zbtb20, Zdhhc2, Zfp207, Zfp488, Zfp654, Zfp292, Zfp638, Zranb1, Zyg11b

Down-regulated or lower (499):
2610042L04Rik, 3110070M22Rik, 4930447C04Rik, 4930555G01Rik, 5031410I06Rik, Cdcp3, 5730409E04Rik, 5730507C01Rik, Pate13, Sp140l1, Sertm2, A930004D18Rik, A930009A15Rik, A930033H14Rik, Pramel52-ps, Abcc9, Abraxas1, AC125149, AC132444, AC140325, Ackr1, Acot9, Acss3, Acyp1, Adam1b,
Adam24, Adam6a, Adcy2, Adtrp, Aff2, Agtr2, AI593442, Aim2, Alms1-ps2, Amd2, Amtn, Ankrd27, Ankrd31, Ankrd33, Apbb1, Apela, Apol7e, Ar, Arhgdib, Arr3, Arxes2, Asb11, Asb13, Asic3, Pramel3e,
B020011L13Rik, B3galnt1, BB114814, BC051142, Bcl2l15, Bex4, Bpifb9a, Brinp3, Cacna2d3, Cadm3, Calu, Camk1g, Camk2b, Capza3, Ca8, Casp7, Cbx3-ps6, Cbx3-ps7, Ccdc160, Ccdc171, Ccdc32, Cckar, Ccne2, Cct6b, Cd28,
Cd59a, Cdh18, Cdk15, Celf3, Chac2, Chst2, Ckmt1, Clca1, Clybl, Cmya5, Cnga3, Cngb3, Cntnap4, Cplx4, Crat, Crb1, Crisp4, Cryz, Csgalnact1, Cutal, Dcbld1, Dclk2, Det1, Dipk1a, Dnah7a,
Dnah9, Dnase2b, Dolpp1, Dsg1b, Duox2, Dus4l, Dusp3, Dusp4, Pramel55, Eeig2, Egf, Ehd2, Elfn2, En2, Enam, Eno1b, Eno2, Enpp1, Epb41l1, Ermap, Etv5, Evi2b, Fam228b, Fam78a, Fbxw21,
Fcamr, Fndc3c1, Fuca2, Gabrd, Gabrr1, Gabrr2, Galnt13, Gbp8, Gem, Glb1l3, Hdac1-ps, Gm10232, Gm10259, Gm10286, Gm10323, Zfp997, Gm10439, Speer4a2, Gm10662, Gm10705, GM10722, Gm10778, GM10800, GM10801, Gm10803,
GM11168, Ywhaq-ps3, Cdk2ap1rt, Spata31f1a, Zfp978, Zfp989, Gm13233, Zfp986, Zfp980, Zfp981, Zfp993, Zfp1003, Btbd35f18, Gm14357, Gm14416, Gm14648, Gm15071, Gm15088, Gm15091, Gm15093, Gm15102, Gm15114, Gm15128, Gm15142, Gm15256,
Gm15258, Gm15365, Gm15366, Gm15459, Gm15542, Gm16042, GM17535, Ubb-ps, Gm19085, Gm19131, Gm1982, Gm2026, GM20388, Gm20637, Gm20816, Gm21032, Gm21036, Btbd35f24, GM21738, GM21833, Gm21977, Gm2316, Gm2381, Gm26992, Btbd35f2,
Gm28438, Gm28551, Gm2962, Gm3002, Gm3005, Gm3055, Pramel42, Pramel43, Pramel47, Gm3453, Gm3500, Gm3584, Btbd35f16, Btbd35f3, Gm3752, Btbd35f27, Gm382, Gm4011, Gvin2, Gm4073, Gm4202, Ankrd23, Gm42661, Gm43302, Gm44133,
Gm44150, Gm44156, Gm44525, Gm44821, Gm45234, Gm4613, Gm4792, Gm4895, Duxf4, Pramel3c, Gm5458, Gm5596, Pate9, Gm5850, Gm5891, Gm5930, Gm6346, Gm6348, Pramel53, Dnajb6-ps, Gm6457, Gm6758, Gm7663, Gm7790, Gm7876,
Gm7887, Gm7895, Gm8039, Gm8094, Gm8116, Gm8159, Gm8234, Gm8685, Gm8752, Cdc5lrt8, Cdc5lrt9, Potefam3c, Gm9671, Gm9742, Ptges3-ps, Gm9797, Gm9800, Tmsb10b, Gnat2, Gpr149, Gpr152, Bhlhb9, Gsc2, Gsg1, Gsg1l2,
Guca1a, Gulo, Gzmm, H2-T13, Hacd4, Has2, Hdx, Hephl1, Hilpda, Hk2, Hmgn5, Hopx, Hs6st2, Hsd17b12, Hspa12a, Htr2c, Idh3a, Ifi205, Il4, Iqgap2, Jam3, Jchain, Kash5, Kcna5, Kcnab2,
Kcne2, Kcnma1, Kcnmb2, Kctd10, Kifc3, Lap3, Lman1l, Loxl4, Lpar1, Lrit3, Lrrc4, Lrrtm4, Lrtm1, Luzp4, Lynx1, Malrd1, Map3k8, Map4, Map6, Mcf2, Megf9, Mid1, Mmp20, Mrgpra2b, Mrpl11,
Mrpl12, Ms4a6c, Mt1, Mug2, Mup10, Naalad2, Nceh1, Ndst4, Negr1, Nfatc1, Ngfr, Nicn1, Obox4-ps13, Olfm1, Or8k1d-ps1, Or8j3c, Opn1mw, Opn1sw, Osbpl3, Osgep, Pacsin3, Pax5, Pcdh15, Pcdh20, Pde6c,
Sis, Pdp1, Per2, Pex11a, Pgk1-rs7, Phex, Pira2, Pkd1l1, Pla2g5, Plaat1, Plcz1, Pm20d2, Pnma8a, Pno1, Pou1f1, Pou3f3, Ppa1, Ppm1j, Ppm1n, Ppp1cc, Ppp1r1c, Ppp1r3c, Pramel4, Prdx2, Psg28,
Ptger3, Pvr, Pwwp3b, Pygo1, Rab11fip5, Rab27b, Rab37, Ralyl, Rangrf, Rasgef1b, Raver2, Rd3l, Rgl3, Rgs22, Rhox4e, RP23-179K7, RP23-414I24, RP23-74O12, RP24-235C16, RP24-235D23, RP24-447D19, Rpe65, Rpl14-ps1, Rpl36a-ps2, Rps6-ps4,
Rs1, Rtbdn, Runx2, Rxrg, S100a7a, Sall3, Scg2, Scn11a, Scrn1, Serinc4, Sgo2b, Sgtb, Shd, Six6, Skint4, Skint5, Slc17a5, Slc28a2, Slc36a2, Slc4a5, Slc8a3, Slco3a1, Slfn8, Slitrk6, Smco4,
Sms, Spata22, Spata31f3, Speer4b, Sphkap, Spred3, Sprn, Sprr2a2, Spry4, St3gal5, Stat1, Stat5b, Strip2, Sycp1-ps1, Syn2, Syn3, Sytl4, Tafa3, Tafa5, Tcea3, Tesmin, Tet1, Tex28, Tgtp1, Tktl2,
Tle3, Tmc1, Tmem236, Tmsb10, Tnfsf13, Tnfsf13b, Tomm20, Tomm40l, Trdn, Trim17, Trim3, Trim6, Ttr, Ubtd1, Ugt1a7c, Ugt8a, Vdac3-ps1, Vegfa, Vip, Vmn2r-ps104, Vmn2r-ps57, Vmn2r117, Vmn2r17, Vmn2r32, Vmn2r36,
Vmn2r40, Vmn2r44, Vmn2r62, Vsx1, Vwc2l, Wdr95, Wdsub1, Wee2, Wnk3, Wscd2, Wwc1, Xkrx, Xlr3b, Xlr5c, Xntrpc, Zbed4-ps3, Zc2hc1c, Zdhhc14, Zfp273, Zfp457, Zfp600, Zfp640, Znf41-ps, Zpbp

Gene list: Dgcr8 Cone photoreceptors - Post natal day 90 knockout GSE58498
Study: GSE58498
